Gene list: NRAS KD human GSE12445 sample 2377
Species: Homo sapiens
Database: Enrichr library Gene Perturbations from GEO
Study: GSE12445
Set type: genes differentially expressed after knockdown, knockout, mutation or overexpression of the named gene
Resource: http://www.ncbi.nlm.nih.gov/geo/

Up-regulated or higher (250):
A2M, AARS1, ACAT1, ADAR, ADD3, AKAP12, ALDH9A1, ANXA4, ANXA7, ARF1, ARL6IP1, ARPC1A, ATP5F1A, ATP5MF, ATP5PD, ATP6V0D1, ATP6V1E1, ATP6V1F, ATP6V1G1, ATRAID, B2M, BSG, CAD, CALM2, CCL2,
CCNG1, CD9, CDC25B, CDK19, CDKN3, CHCHD2, CKAP4, COA3, COPZ1, COQ8A, COX6C, COX8A, CPNE1, CSTB, CTSA, CYP27A1, DAZAP2, DBI, DDX1, DEK, DHRS3, DYNLRB1, ECH1, EEF1A1, EEF2,
EIF3E, EIF4A2, EPHX1, ESD, ESPL1, FDFT1, FOXC1, FTH1, FTH1P5, FTL, GABARAP, GABARAPL2, GAPDH, GARS1, GCLM, GDI2, GGCT, GHITM, GLO1, GLUL, GNAS, GPX4, GSTM3, GTF2IP1, GUSB,
H3P6, HADHB, HINT1, HLA-C, HMGB1, HMGCL, HMGN2, HMGN3, HSPA1A, IDH1, IDI1, IFI16, IFITM2, IFITM3, IRS2, ITM2B, KIF20A, LAMTOR5, LAPTM4A, LOC100505584, LOC730101, LRRC47, MATR3, MCM2, MDH1,
MIF, MKNK2, MMADHC, MORF4L1, MRPS33, MT1E, MT1F, MT1HL1, MT1X, MT2A, NAP1L1, NARS1, NBPF10, NBPF15, NCALD, NCOA4, NDUFAB1, NDUFB5, NDUFS2, NFE2L2, NNMT, NOP53, NPTN, NQO1, NUCKS1,
NUSAP1, OAT, OPHN1, OSBPL9, OTOR, OXA1L, PABPC1, PCLAF, PCOLCE, PGD, PIMREG, PIR, PKD1P1, PLOD3, PLP1, PLPP3, PODXL, POLR2J, POM121C, PPA1, PPA2, PPCS, PRDX1, PSAP, PSMA3,
PSMB4, PTTG1, PTTG1IP, PUDP, PUM1, QARS, RAB13, RBM39, RBMS1, REV3L, RLIM, RNASEH1, RNF187, RPL11, RPL12, RPL13A, RPL15, RPL18AP3, RPL21, RPL22, RPL23A, RPL3, RPL31, RPL32, RPL34,
RPL36A, RPL37A, RPL39, RPL41, RPL5, RPL7A, RPL9, RPLP0, RPLP0P6, RPS11, RPS14P3, RPS15A, RPS16, RPS18, RPS2, RPS24, RPS27, RPS27L, RPS3A, RPS4Y1, RPS5, RPS7, RPS8, RPSA, RXRG,
SCAMP3, SDCBP, SELENOW, SEPTIN7, SERINC3, SERPINA3, SKP1, SLC25A6, SLC26A2, SLC35E2B, SLC7A5, SNAI2, SNHG32, SNRPD2, SNX3, SOD1, SPCS2P4, SQSTM1, SRPX, SSH1, SYPL1, TALDO1, TKT, TMBIM6, TMED10,
TMEM14A, TMEM230, TMEM59, TMEM97, TNS3, TOP2A, TPX2, TRIAP1, TRIM28, TRIM9, TRMT5, TTLL4, TXNRD1, UBA52, UBB, UGP2, UQCR10, UQCRC2, UQCRFS1, VAMP3, VPS28, WDR12, XPOT, YBX1, ZFAND5

Down-regulated or lower (350):
ABCF1, ACTB, ACTG1, ACTN1, ACTR2, ACTR3, ADRM1, AIM2, ALDH1A3, ANXA2, ARL4A, ARPC1B, ARPC2, ARPC5L, ASS1, ATP1A1, ATP1B3, ATP5F1B, ATP5PB, ATP5PF, AXL, B4GALT6, BAALC, BAMBI, BCAP31,
BIRC2, BLOC1S5, BOLA2B, BRMS1, BUD23, BZW1, C1QBP, C8orf33, CAB39, CACYBP, CAMK2N1, CAP1, CAPN2, CAPRIN1, CAPZA1, CARHSP1, CAV1, CCDC86, CCNB1, CCNB1IP1, CCT3, CCT5, CCT6A, CCT8, CD151,
CD59, CD63, CDC20, CDK2AP1, CEBPB, CERS2, CFAP298, CFL1, CHCHD3, CHSY1, CLIC1, CORO1C, COTL1, COX5B, CSNK2B, CSRP2, CTNNBIP1, CYB5R3, DDAH1, DDIT4, DDX21, DDX56, DENR, DHX15, DKC1,
DLD, DLK1, DNAJC7, DPYSL2, DRAP1, DSTN, DUSP4, DUSP6, DYNLT3, EBNA1BP2, ECI2, EHD4, EIF1, EIF2S2, EIF3B, EIF3CL, EIF3D, EIF3G, EIF4EBP1, EIF4G2, EIF5A, EIF6, ENTPD6, EPHA2, ETF1,
FAF1, FAM162A, FAU, FBL, FHL2, FOSL1, FSCN1, FXYD5, FYN, GBE1, GMNN, GMPS, GNB1, GNG12, GRB10, GRPEL1, GSN, GTF3A, GULP1, GYPC, H3-3B, H4C3, HAT1, HDAC1, HEATR1,
HEY1, HIF1A, HMGA1, HMGA2, HNRNPA1P10, HNRNPA2B1, HNRNPA3, HNRNPAB, HNRNPH1, HPCAL1, HRAS, HSP90AA1, HSPA8, HSPB1, HSPD1, HSPE1, IER2, IER3, IFNGR2, IGF2BP2, ILF2, IMP4, IMPA1, IMPDH2, IRAK1,
IRF3, ISYNA1, ITGB1, JTB, KBTBD2, KLF10, KRT18, LBR, LDHA, LIF, LIMA1, LMNA, LPXN, LSM1, LSM4, LSM7, MANF, MAPK1IP1L, MAPRE1, MARCKSL1, MAT2A, MAT2B, MCL1, MELK, METRN,
MGLL, MRPL15, MRPL17, MRPS35, MRTO4, MT1H, MYL12B, MYL6, NDRG1, NDUFA9, NDUFC1, NEK7, NES, NET1, NME1, NME1-NME2, NOL11, NPM1, NPTX2, NRAS, NT5E, NUCLEOLIN, NUDC, ODC1, OLFML2A,
PFDN2, PFKFB3, PFKP, PFN1, PFN2, PGM1, PHB2, PHC2, PHF10, PHLDA1, PITPNC1, PKM, PMP22, POLR2H, POMP, PPIA, PPIB, PPM1G, PPP1CC, PPP1R14B, PRNP, PSMA1, PSMA5, PSMC1, PSMC5,
PSMD14, PTDSS1, PTS, PUF60, PUM3, PXDN, PYGB, PYGL, RAB5IF, RAC1, RAN, RANBP1, RAP1B, RBBP4, REXO2, RHOC, RIC8A, RND3, RPF1, RPL10, RPL19, RPL27, RPL30, RPL36, RPL36AL,
RPL37, RPS21, RPS6KA1, RRM2, RUVBL2, S100A1, S100A10, S100A4, SACS, SCHIP1, SEC61G, SEH1L, SELENOT, SERPINE2, SET, SETP4, SFPQ, SH2B3, SH3GL1, SHC1, SLC20A1, SLC25A3, SLC25A32, SLC38A2, SLC39A14,
SLC39A6, SLC4A2, SLC5A3, SLIRP, SMAGP, SNRNP25, SNRPB2, SNRPG, SPARC, SPRY2, SPRY4, SRI, SRM, SRP14, SRSF2, SRSF4, ST3GAL5, STARD7, STK24, STUB1, TCEA1, TEX30, TFRC, TIMM13, TIMM17A,
TIPRL, TM9SF3, TMED5, TMEM158, TMSB10, TMSB4X, TMX1, TNFRSF12A, TPM1, TPM4, TPT1, TRAP1, TRIB1, TRIOBP, TRPV2, TSPAN13, TUBA1A, TUBA1B, TUBA1C, TUBB, TUBB3, TUBB4B, TUBB6, TUBG1, TXNL1,
U2AF1, UBC, UBE2C, UBE2S, UFC1, UPP1, UQCRC1, UQCRQ, UTP6, VAPA, VBP1, VIM, WDR1, WDR26, WDR77, XRCC5, XRCC6, YARS1, YWHAB, YWHAZ, ZBTB38, ZFP36L2, ZMPSTE24, ZNF706, ZYX
